Plicamycin_HepG2/C3A
Homo sapiens, Harmonizome dataset Tahoe Therapeutics Tahoe 100M Perturbation Atlas

Plicamycin perturbation in HepG2/C3A cell line (Tahoe Therapeutics)

Set type: drug perturbation
Association: gene-drug perturbation associations by differential expression of gene following drug perturbation
Measurement: gene expression by RNA-seq

Increased expression (100):
- ERRFI1 (ERBB receptor feedback inhibitor 1)
- IGF2 (insulin like growth factor 2)
- SERPINE1 (serpin family E member 1)
- C3 (complement C3)
- FNDC3B (fibronectin type III domain containing 3B)
- DDIT4 (DNA damage inducible transcript 4)
- PCBP2 (poly(rC) binding protein 2)
- AKAP12 (A-kinase anchoring protein 12)
- INSIG2 (insulin induced gene 2)
- PLIN2 (perilipin 2)
- VEGFA (vascular endothelial growth factor A)
- HSP90AA1 (heat shock protein 90 alpha family class A member 1)
- NDRG1 (N-myc downstream regulated 1)
- UACA (uveal autoantigen with coiled-coil domains and ankyrin repeats)
- NEDD4L (NEDD4 like E3 ubiquitin protein ligase)
- SLC11A2 (solute carrier family 11 member 2)
- TF (transferrin)
- PTBP3 (polypyrimidine tract binding protein 3)
- AFDN (afadin, adherens junction formation factor)
- ERO1A (endoplasmic reticulum oxidoreductase 1 alpha)
- RSRC2 (arginine and serine rich coiled-coil 2)
- PTMA (prothymosin alpha)
- ID2 (inhibitor of DNA binding 2)
- DSPP (dentin sialophosphoprotein)
- BNIP3 (BCL2 interacting protein 3)
- HMGA1 (high mobility group AT-hook 1)
- GOLGA4 (golgin A4)
- IGF2BP2 (insulin like growth factor 2 mRNA binding protein 2)
- SRRM1 (serine and arginine repetitive matrix 1)
- KTN1 (kinectin 1)
- GK (glycerol kinase)
- RPS12 (ribosomal protein S12)
- PLOD2 (procollagen-lysine,2-oxoglutarate 5-dioxygenase 2)
- ESYT2 (extended synaptotagmin 2)
- TNFAIP3 (TNF alpha induced protein 3)
- RPL3 (ribosomal protein L3)
- SERPINA1 (serpin family A member 1)
- P4HA1 (prolyl 4-hydroxylase subunit alpha 1)
- NGLY1 (N-glycanase 1)
- NEDD9 (neural precursor cell expressed, developmentally down-regulated 9)
- AHSG (alpha 2-HS glycoprotein)
- SETD5 (SET domain containing 5)
- MAP4K3 (mitogen-activated protein kinase kinase kinase kinase 3)
- RBM25 (RNA binding motif protein 25)
- MDM2 (MDM2 proto-oncogene)
- KIF1B (kinesin family member 1B)
- UBA6 (ubiquitin like modifier activating enzyme 6)
- RPL11 (ribosomal protein L11)
- EFNA1 (ephrin A1)
- ROBO1 (roundabout guidance receptor 1)
- ZFP36 (ZFP36 zinc finger CCCH-type)
- CAMK2N1 (calcium/calmodulin dependent protein kinase II inhibitor 1)
- FHIP1A (FHF complex subunit HOOK interacting protein 1A)
- DTNA (dystrobrevin alpha)
- NAMPT (nicotinamide phosphoribosyltransferase)
- ZNF292 (zinc finger protein 292)
- RAB6A (RAB6A, member RAS oncogene family)
- NFATC2 (nuclear factor of activated T cells 2)
- KMT2E (lysine methyltransferase 2E (inactive))
- CCNL1 (cyclin L1)
- KMT2C (lysine methyltransferase 2C)
- WNK1 (WNK lysine deficient protein kinase 1)
- PTTG1IP (PTTG1 interacting protein)
- FAM13A (family with sequence similarity 13 member A)
- RPS18 (ribosomal protein S18)
- PPIG (peptidylprolyl isomerase G)
- STC2 (stanniocalcin 2)
- HELZ (helicase with zinc finger)
- CCL20 (C-C motif chemokine ligand 20)
- CPE (carboxypeptidase E)
- ADAM17 (ADAM metallopeptidase domain 17)
- RNF145 (ring finger protein 145)
- EIF3A (eukaryotic translation initiation factor 3 subunit A)
- PPP2R2A (protein phosphatase 2 regulatory subunit Balpha)
- GARS1 (glycyl-tRNA synthetase 1)
- FMNL2 (formin like 2)
- LRRC1 (leucine rich repeat containing 1)
- PTK2 (protein tyrosine kinase 2)
- TMF1 (TATA element modulatory factor 1)
- PPP1R15A (protein phosphatase 1 regulatory subunit 15A)
- BHLHE40 (basic helix-loop-helix family member e40)
- PPP2R2D (protein phosphatase 2 regulatory subunit Bdelta)
- EGLN1 (egl-9 family hypoxia inducible factor 1)
- CXXC5 (CXXC finger protein 5)
- ADM (adrenomedullin)
- VIM (vimentin)
- RPS6 (ribosomal protein S6)
- PFKFB4 (6-phosphofructo-2-kinase/fructose-2,6-biphosphatase 4)
- CAMTA1 (calmodulin binding transcription activator 1)
- ATP1A4 (ATPase Na+/K+ transporting subunit alpha 4)
- BNIP3L (BCL2 interacting protein 3 like)
- HSP90B1 (heat shock protein 90 beta family member 1)
- RNASE3 (ribonuclease A family member 3)
- CHD1 (chromodomain helicase DNA binding protein 1)
- BTAF1 (B-TFIID TATA-box binding protein associated factor 1)
- RBPJ (recombination signal binding protein for immunoglobulin kappa J region)
- PPP6R3 (protein phosphatase 6 regulatory subunit 3)
- RNF149 (ring finger protein 149)
- TPD52 (tumor protein D52)
- NCOR1 (nuclear receptor corepressor 1)

Decreased expression (100):
APOB, FN1, GAPDH, PLCB1, GPC3, ITGA2, NKD1, SLC38A2, UBC, TM4SF1, RPS27A, A2M, GPC6, TPT1, SVIL, DOCK4, ELL2, FBF1, MAML2, ITGAV, ENO1, TNFSF14, ABTB3, FRMD5, ITGB1,
RERE, RPL23, PTCHD4, IGFBP1, AHNAK, TIMP1, LRRTM4, JUN, KRT8, RRBP1, FARP1, FAT1, FOXP1, ZBTB20, EEF2, SNTB1, MRTFA, RPS24, VMP1, VCL, MAP4K4, ROCK2, DDX5, UBASH3B, STAU1,
ACTN4, IGF1R, SPATS2L, EPAS1, CEMIP2, SERPINA3, EHBP1, TMSB10, DNAH17, TXNRD1, MAGI2, ZMYND8, OSMR, FAM107B, ATP1B1, LOC112694756, TRIM26, MBNL3, CTNNA1, HSPA5, BCL2L1, DHRS3, EIF4A1, ANKRD1, IER3,
TRMT11, EGR1, ZFAND3, ARL5A, XRCC5, GPAM, FUS, ARHGEF18, DHRS2, TGFBI, MBD5, NRIP1, RIGI, HDLBP, FAM135A, AGO2, CNKSR3, PEG10, SAMD4A, OSBPL10, FNDC3A, DCBLD2, IMMP2L, TNS3, ATP11A
